# Mediated Microrna Arm-Imbalance Gastric GSE133629 5

Organism: Homo sapiens
Source: Enrichr library RNAseq Automatic GEO Signatures Human
Set type: genes differentially expressed between conditions of a GEO RNA-seq study

Up-regulated or higher (250):
TREM1, GTF2H2C, TBC1D3D, CMTM3, SHC3, KRT15, CRACR2A, PLA2R1, NPAS2, STK25, NEURL1, PLD6, CA2, SLC16A2, CSF2, PRKCE, COL13A1, TUBB3, GRIN2A, NPHP3-ACAD11, SAMD10, RP11-529K1.3, RP11-697E2.6, TMEM156, RCAN1,
SLC31A2, SLC16A14, AREG, ZNF439, C11orf68, S100A9, ANPEP, PSCA, EFNB1, CERS1, MDH1B, C8orf33, NCF2, ITGB4, LRRC8C, CPLANE2, ITGA10, SH2D2A, FAHD2CP, FBXL8, SAPCD1, CTD-2132N18.3, RP11-174O3.3, CAMK1, H2BC20P,
ZNF559-ZNF177, PTGDS, RAC2, FAM107B, N4BP2L1, PLEK2, SPRY4, CD163L1, CDH15, SYTL3, PTHLH, GPR3, LHFPL6, RGS19, ZNF610, AOX1, RP11-805L22.2, ISG20, ULK2, TTLL11, LYPD3, STX16-NPEPL1, MYEOV, DYRK1B, GLDC,
ANTXR2, SLC45A3, NSG1, TNFAIP3, SEMA4B, PSD, KLHL6, RPL39L, PODNL1, HBEGF, CSF1, LAMC2, AC008565.1, MFSD2A, H2BC21, IL7R, FICD, SRPX, SHROOM1, RPS28P7, HAS3, RP11-343C2.11, AC255361.1, TSPAN1, DLK2,
COL6A1, HKDC1, G0S2, ENC1, NUTM2E, AOX2P, COL6A2, RNF144B, PCSK5, PBOV1, LIF, CEMIP, TBC1D26, RP4-613B23.5, NOX1, HYI, CFAP57, PMF1-BGLAP, SHE, GPM6A, RP11-368J21.3, KRT75, ERFE, C10orf90, AK7,
PADI3, MMP1, PLK3, RP11-465B22.3, PI3, RP11-235E17.2, ACP4, STIMATE, RDH5, RP11-564D11.3, FOSL1, RP11-834C11.7, NMNAT2, KCNJ12, ZNF185, FRZB, LIMS4, ANKRD1, FRMD6, CCR10, FGF11, ATP6V0D2, TM7SF2, GALE, SRSF7,
ATF5, LAMA2, LILRB3, FAM180A, TPRKBP2, IGHVII-30-43, LLNLR-271C9.1, CXCL3, SPOCD1, FAM24B, FAM106A, SMIM11B, GTF2H2B, BUD23, KRT8P12, TUBGCP2, RPL3P4, PADI1, AP000275.65, CEACAMP10, SERPINB8, ECM1, NIPAL2, STX1A, HSPA6,
HOMER3, RP11-14I17.1, RP11-483G21.3, ARNT2, GJA1, GPR39, SIPA1, CTD-2021K4.1, WFDC3, CYTH4, CD274, CLDN1, FZD8, GIGYF2, DMBT1, NGFR, DUSP10, CREB3L1, COL6A3, RIPK4, COA8, POC1B-GALNT4, UTS2, IL11, GJB3,
CTC-487M23.8, REP15, LANCL3, TGM2, ATP6V0A4, SLAMF9, HAS2, KIAA1755, ZG16B, RNF144A, CYP1A1, FAM229B, CALHM3, COL17A1, GBP3, SLC45A1, GCOM1, ARHGDIB, ULBP3, RUMY4, PDCD1LG2, GLUD1P3, SEMA7A, AGAP12P, MYZAP,
PDE2A, EIF3CL, CX3CL1, KRT16, ZNF710, AC108463.2, RP11-1415C14.3, RP11-134F2.8, HTR7, LCP1, SSTR1, IGSF9, BRSK1, IL4R, LETM2, ZC3H12C, NKX3-1, HTR1D, COL5A3, GEM, ABLIM3, PRSS27, NPIPB11, MYH15, P2RY11

Down-regulated or lower (250):
TMPRSS11B, RBP1, AC013264.1, LMAN1L, C4B_2, PZP2P, CD82, ATAD3A, PDGFRB, GABRQ, AKR1C3, MICAL2, EBF1, SYN3, IRF2, GPR173, OVGP1, ACTC1, LIAT1, CROT, CAMK4, GALNT15, TMEM170B, AC068533.7, DOK4,
UNC79, EPHA5, PCDHA10, EPB41L4A, RP11-141C7.5, CYFIP2, SPINT1, SHANK3, TLR10, MAP2, FRG1BP, AACSP1, ZFHX3, KCNIP3, FAM181B, CTC-303L1.1, LDLRAD4, TPTE2P2, SYCP2, FAM13C, TYRP1, AKR1C1, CCDC28A-AS1, RHOU, TUBA1A,
PPA2, PLA2G3, DPPA4, OTOGL, ATAD3B, SUCLG2P4, RP11-33O4.2, ANGPTL7, SLC2A4, SLC60A1, UHRF2P1, TLE2, HMCN1, CCDC183, SRRM4, SEC14L5, PHOSPHO2, PLA2G2D, TLR2, PALM, SIGLEC15, LAMP3, TPI1, PLIN4, PRRX1,
RP1-37M3.8, IFITM2, FOLR1, SAMD11, STON1, OR11A1, CYP2E1, HSD17B7P2, SREBF1, H2BC11, LMO3, PDE1B, RP11-467J12.4, TMEM52B, SCOC, PRUNE2, PRRT2, LGSN, TP53INP1, APLP1, MYT1L, PDIA3P1, TRIM29, MEMO1, TCEANC,
TNFSF10, TAS2R14, RP11-213G2.3, SESN3, BCORP1, AC005943.2, TDRKH, CRYAB, SV2B, VN1R1, ZNF425, ACOT1, AKR1B10, RFXAP, SEMA6B, PPP3R1, TESK2, CASTOR3P, SYNGR3, RP11-575G13.2, SCARA5, POM121L7P, TSHZ2, GPR151, RAB17,
SCNN1A, CYP4F3, KLRK1, PKD2L2, RABL2A, MUC1, LRRCC1, LIN28A, GPX4, ABC7-42404400C24.1, CSDC2, POU3F2, KCNH2, PRSS56, RP11-1212A22.1, MTCO1P12, DLX3, NLGN2, RP11-213G2.1, CD74, AC010970.2, SOX2, PSMD10P1, LUM, CTB-52I2.4,
MCF2L, AC092651.1, RP11-977G19.10, FGL1, TMEM8B, LMO1, CYP3A7-CYP3A51P, STAC2, BAHCC1, BBC3, CMTM8, PHGDH, ZNF177, SCN9A, KLF8, NEK11, CRB1, OAS2, RIC3, FGFR2, MGP, TNFRSF19, KALRN, NUMA1, AMOT,
RP11-26J3.4, KRT17, KLHL13, LGALS3BP, NRCAM, NUTM2B, GREM2, GPR78, GALNTL6, CTC-295J13.3, CCDC69, COL3A1, TJP3, CACNA2D3, RP5-1021I20.4, RP11-411B6.6, STPG4, CLCNKA, EEF1DP3, TINCR, KRT23, CLDN18, RP1-283E3.4, RFX3, RIMS3,
DNAJA2, GPT, SMAD9, ALPI, FHL1, WNT6, SCN1A, SLC38A3, C1QTNF3-AMACR, AK5, KCNRG, BNIPL, IGFBP5, LGI1, ANKRD30BP2, SPINK6, STAT5A, RNF212, LRRN3, CBX3P2, ALDH1L1, KLRC4, PRG4, SMARCA2, AC241585.1,
GALNT4, MRE11, SLC8A3, DNM3, KIAA0930, BMF, TAFA2, GSTT2, FGF18, COL25A1, EGF, HTN3, CTSO, EPHA3, RARB, CCDC191, NMRK1, KRT18P31, AFF3, GAREM2, LYPD5, PCSK9, FOXQ1, MXD3, SVOPL

Study: GSE133629
